Organism: Homo sapiens
Source: Enrichr library LINCS L1000 Chem Pert Consensus Sigs
Set type: genes differentially expressed after treatment with a drug or compound
Resource: https://maayanlab.cloud/sigcom-lincs/#/Download

Up-regulated or higher (248):
LAMC1, CLDN5, TYRP1, SLCO1B3, PCGF2, TFPI, CYB5R3, SLAMF7, CLIC2, CKAP4, CDC45, FGA, PTP4A3, P3H4, HSPA8, OGFOD3, RORA, S100A7, ACP5, GBE1, FGL1, MZB1, MYCL, GINS1, GSDME,
HSPA6, RPS4Y1, AKR1C1, MCAM, TNFRSF17, PRDX4, TCF4, TSNAX, IGFBP1, HEY1, HMGCS1, TM4SF1, EMP1, PRAME, CSPG5, MT1M, GGH, SEMA5A, GOLGA8H, ABCA5, FABP4, ROBO1, CD320, CEP170, JCHAIN,
LYPD3, MMP1, GCLC, PFKL, PLPPR4, SOWAHC, STK10, PUF60, TMEM45A, DEGS1, DDX3Y, ADO, JAG1, SRC, NMU, FGG, FCGBP, RELN, ANPEP, DLC1, FKBP11, ID1, CD200, PKP1, CYTIP,
SERPINB5, GNAI1, S100B, NID2, FASTKD5, GPM6B, A2M, SETBP1, P4HA1, TCTA, PLXND1, SPRR1B, TGM2, LAMP3, DLK1, LY6D, MCM5, S100A2, MX1, INSM1, CXCL14, LHFPL6, PDGFA, KYNU, GNPTAB,
CFH, SFN, RTN1, C1RL, SCG5, GRIA2, LECT2, SERTAD2, BNIP3, SOX11, JUP, LGALS3BP, EIF1AY, TUBA4A, PNMA1, MCOLN1, KRT6A, FABP5, CLCA2, GNAS, MLF1, TGFBI, SCAND1, GREM1, KRT5,
PARVB, OGFRL1, CD40, GPX2, SRPX, MDK, TUBB6, CASP10, KRT14, RBM3, SPCS3, CLEC3B, CTSK, TUBA1A, DIPK1A, LAMA5, IGFBP4, DTL, CALML3, KRT6B, PLAGL1, KDM5D, SERPINE2, CD93, SYNM,
TSPAN4, SUB1, PON2, TBC1D31, CD300A, GIMAP6, AKR1C3, UCHL1, SLC35E3, FXYD5, IFT81, PIR, FABP7, MAGEA3, SPINK1, VEGFD, CHI3L1, SPP1, F12, FSCN1, IL1RAP, ACADSB, CDK5R1, NCAN, AKR1C2,
SPINK5, NOL4, SQOR, ST3GAL6, PHF20, ST18, AHR, AQP1, SSX1, BCHE, MMP12, MS4A4A, LGR5, NTRK2, GAS2, CXCL8, ACKR3, IL27RA, MAB21L1, MAGEA1, SIDT2, ODC1, MSN, DUSP5, SIK1,
PCOLCE2, HLA-DQA1, KRT17, AKR1B10, ATP1A2, PLA2G15, PLAC8, HDAC9, SRGN, TMEM255A, CD36, FGB, SHOX2, SFTPA2, KRT15, TSPAN7, ALOX5, SASH1, MMP7, EGFL6, PHTF2, ADH1B, GNMT, ALDH3A1, CEP68,
DNAJB4, FRZB, PLEKHO1, UBE3B, KRT13, PBLD, POU2AF1, MXRA5, COL7A1, MAGED1, CD99, CPS1, TDO2, ITM2C, FGFR3, GUCY1A1, KIAA0930, PDGFC, CXCL13, NRN1, HSPA2, ZBTB20, EOGT

Down-regulated or lower (243):
ADAM10 SSBP1 THBS4 FHL2 SLC4A1 MGAM KRT19 RNASE3 SULF1 ZDHHC6 GFPT2 PF4 RASGRP1 ZNF586 SPINT2 PSAP NRP1 FOLR1 LGALS3 MKNK2 GPD1L ABAT CRISP3 BSG DBP
FLRT2 SPIN1 ZNF665 CEACAM6 OXA1L MRPL42 SCNN1A DPP3 CHAC1 SH3YL1 EIF5A PXDN S100A11 CAPN2 STX3 BAX CNIH4 IFRD2 HBD SSH3 ID2 HEPH GDE1 MSRB2 NCOA1
PEG3 CA2 TPBG BST2 SLC3A1 CORO1A PLPP2 CHMP4A PPBP TNFRSF11B MEX3D MPO JAM3 HOXB7 SET TM7SF2 ICAM1 MRPS16 S100A10 TPD52L1 SERPINB10 KLF5 PLAAT3 RPA3 FCN1
SMC1A ANXA2 STOM CAPG CERS2 SC5D GPR88 PRG2 GLUL RHOBTB3 CITED2 MYO6 PRKAR2B ANKRD11 HACD2 CEACAM8 GAS7 GATA6 CAP2 SERPINB2 ANXA3 PDP1 NAT1 SCRN1 PFKFB3
CALB1 BPI RAB11FIP1 ADAP1 GNS TGFBR2 ENC1 ASNS TMEM47 CLDN7 ELANE TMEM243 MAPK14 TLR4 SLC38A1 PPM1H AZU1 MAP7 SGK1 TBL1X EZR VAT1 OSR2 NR4A2 HACD3
DEFA4 DLG1 PLAAT4 CYBB ALG8 NECTIN3 NPTX1 NDN CYB561 VNN1 FADS3 COPS6 ADIRF CCK FLRT3 GBP2 SERPINA5 AAMDC SCGB2A1 TMEM126B SLC12A2 DAZAP2 IFT57 AK2 PODXL
ILK MAMLD1 MMP8 COL9A3 CAST PUM2 ACO1 PFDN6 POLR3K LTBP1 CLC RGS13 NQO2 FABP6 MAT2B CYB5B TPP1 TNIK ZNF91 FBP1 DHCR7 CGA ASRGL1 CDA TMEM123
ALAS2 STXBP2 BIK CDC42EP3 TCF7L2 SORL1 CLDND1 STAR LRRC17 IFITM2 MS4A3 UBE2H GSTK1 CPD SLC1A1 NBPF10 CRISPLD2 GSTA1 TNNT1 NHERF1 S100A12 TSPAN1 CNN2 CYB5R2 LCN2
GULP1 ERP44 RGS4 ETNPPL KIAA0513 MAOB EPHA1 SLC44A4 TXNIP PAK1 CLU CILP AP1S1 ELAVL1 CAMP PRDX2 EPCAM CASP2 EFHD1 ACP1 DLD CTSG AMIGO2 MAGOH DCBLD2
RNFT1 SFRP4 METRN EIF2AK1 LGALS8 NMD3 TFF3 PDE8B COMP NRGN CYP11A1 PUDP S100P RAB25 PAWR HOXB6 CX3CR1 RNASE2

Set: Hispidin
